# CPC012 PC3 24H-BRD-K32896438-10.0

Organism: Homo sapiens
Source: Enrichr library LINCS L1000 Chem Pert
Set type: genes differentially expressed after treatment with a drug or compound
Resource: https://clue.io/

Up-regulated or higher (118):
ABO, ADCYAP1, AGFG2, AK2, AKAP8L, AKAP9, AKR1B1, AMACR, ANP32A, AP2S1, APBB2, APOE, APOOL, ARG1, ARHGAP33, ARHGAP35, ASRGL1, ATP1A1, ATP1B2, ATXN10, BSPRY, BTD, CCL25, CDC27, CDHR1,
CEP72, CEP76, CERS4, CFH, CHGA, CLCNKB, COL8A2, COPZ2, DCTD, DDX28, DICER1, DOCK9, DPM2, DTL, ECD, EDA, EDA2R, EIF3A, EN1, EPOR, ERLIN1, FOXC2, FTSJ3, GABRB3, GPR107,
HNF4A, HNF4G, HNRNPA3, HSP90B1, IFI44L, IGHM, IMPG1, ITGB3, JPT2, JUN, KAZALD1, KIF5C, KLRC3, KRIT1, KRT5, L1CAM, LAMA1, LAP3, LDB3, MAIP1, MAP2K2, MEIS3P1, MNAT1, MTMR7, NBR1,
NCR3, NOS3, NPAS2, NPBWR2, NPEPL1, NR2F6, NREP, NRP2, OGG1, PDE4DIP, PDK3, PHKB, PID1, PKLR, PKP3, PLCE1, PLXNA1, PMPCA, PNLIPRP2, PRKAG2, PRR14L, PTK2B, PTMA, REEP4, RFPL2,
RPA1, RPL18, RREB1, RTN3, SERPINB13, SLC27A3, SNCA, SOX11, ST3GAL6, TCP10L3, TG, THRA, UBE3B, UBQLN2, WNT7A, WSB2, ZNF16, ZNF586

Down-regulated or lower (127):
- ABCG1 (ATP binding cassette subfamily G member 1)
- ABHD5 (abhydrolase domain containing 5, lysophosphatidic acid acyltransferase)
- ACTB (actin beta)
- ADK (adenosine kinase)
- ADM (adrenomedullin)
- ADO (2-aminoethanethiol dioxygenase)
- AICDA (activation induced cytidine deaminase)
- AIF1 (allograft inflammatory factor 1)
- AKR1C1 (aldo-keto reductase family 1 member C1)
- ALDH7A1 (aldehyde dehydrogenase 7 family member A1)
- AMACR (alpha-methylacyl-CoA racemase)
- ANAPC5 (anaphase promoting complex subunit 5)
- APC2 (APC regulator of Wnt signaling pathway 2)
- APIP (APAF1 interacting protein)
- ARHGAP25 (Rho GTPase activating protein 25)
- ATOX1 (antioxidant 1 copper chaperone)
- ATP12A (ATPase H+/K+ transporting non-gastric alpha2 subunit)
- ATP6V1D (ATPase H+ transporting V1 subunit D)
- AURKA (aurora kinase A)
- BABAM2 (BRISC and BRCA1 A complex member 2)
- BBS10 (Bardet-Biedl syndrome 10)
- BHLHE40 (basic helix-loop-helix family member e40)
- BLCAP (BLCAP apoptosis inducing factor)
- BMP2K (BMP2 inducible kinase)
- BPIFA1 (BPI fold containing family A member 1)
- BRD4 (bromodomain containing 4)
- C2orf68 (chromosome 2 open reading frame 68)
- CA4 (carbonic anhydrase 4)
- CACNB1 (calcium voltage-gated channel auxiliary subunit beta 1)
- CACYBP (calcyclin binding protein)
- CADM4 (cell adhesion molecule 4)
- CAPNS1 (calpain small subunit 1)
- CAPRIN1 (cell cycle associated protein 1)
- CARMIL1 (capping protein regulator and myosin 1 linker 1)
- CASP2 (caspase 2)
- CCDC33 (coiled-coil domain containing 33)
- CCDC40 (coiled-coil domain 40 molecular ruler complex subunit)
- CCN2 (cellular communication network factor 2)
- CCT3 (chaperonin containing TCP1 subunit 3)
- CD209 (CD209 molecule)
- CD46 (CD46 molecule)
- CDC14B (cell division cycle 14B)
- CDH17 (cadherin 17)
- CDK6 (cyclin dependent kinase 6)
- CDT1 (chromatin licensing and DNA replication factor 1)
- CES3 (carboxylesterase 3)
- CHD3 (chromodomain helicase DNA binding protein 3)
- CHIC2 (cysteine rich hydrophobic domain 2)
- CHRNG (cholinergic receptor nicotinic gamma subunit)
- CLINT1 (clathrin interactor 1)
- CMA1 (chymase 1)
- CNOT4 (CCR4-NOT transcription complex subunit 4)
- COLGALT2 (collagen beta(1-O)galactosyltransferase 2)
- COPB2 (coat protein complex I subunit beta 2)
- CPNE3 (copine 3)
- CPNE6 (copine 6)
- CSTF1 (cleavage stimulation factor subunit 1)
- CTRL (chymotrypsin like)
- CTTN (cortactin)
- DAXX (death domain associated protein)
- DCAF8 (DDB1 and CUL4 associated factor 8)
- DCP1A (decapping mRNA 1A)
- DCPS (decapping enzyme, scavenger)
- DDR2 (discoidin domain receptor tyrosine kinase 2)
- DDX3X (DEAD-box helicase 3 X-linked)
- DEGS1 (delta 4-desaturase, sphingolipid 1)
- DIAPH1 (diaphanous related formin 1)
- DNASE2 (deoxyribonuclease 2, lysosomal)
- DNMBP (dynamin binding protein)
- DSP (desmoplakin)
- DUSP3 (dual specificity phosphatase 3)
- EGFR (epidermal growth factor receptor)
- EIF2B3 (eukaryotic translation initiation factor 2B subunit gamma)
- ELK4 (ETS transcription factor ELK4)
- ELP4 (elongator acetyltransferase complex subunit 4)
- EPRS1 (glutamyl-prolyl-tRNA synthetase 1)
- EPS8L2 (EPS8 signaling adaptor L2)
- FDFT1 (farnesyl-diphosphate farnesyltransferase 1)
- FERMT2 (FERM domain containing kindlin 2)
- FH (fumarate hydratase)
- FIS1 (fission, mitochondrial 1)
- FRS2 (fibroblast growth factor receptor substrate 2)
- FZD7 (frizzled class receptor 7)
- GABBR1 (gamma-aminobutyric acid type B receptor subunit 1)
- GALK2 (galactokinase 2)
- GFPT1 (glutamine--fructose-6-phosphate transaminase 1)
- GINS1 (GINS complex subunit 1)
- GLP1R (glucagon like peptide 1 receptor)
- GPATCH1 (G-patch domain containing 1)
- GPR161 (G protein-coupled receptor 161)
- HAND2 (heart and neural crest derivatives expressed 2)
- HDAC6 (histone deacetylase 6)
- HLA-DMA (major histocompatibility complex, class II, DM alpha)
- IARS2 (isoleucyl-tRNA synthetase 2, mitochondrial)
- IKBKB (inhibitor of nuclear factor kappa B kinase subunit beta)
- IQGAP1 (IQ motif containing GTPase activating protein 1)
- JMJD6 (jumonji domain containing 6, arginine demethylase and lysine hydroxylase)
- KIF14 (kinesin family member 14)
- KLF9 (KLF transcription factor 9)
- KYAT3 (kynurenine aminotransferase 3)
- LHX2 (LIM homeobox 2)
- LINC01565 (long independently transcribed non-coding RNA 1565)
- LSR (lipolysis stimulated lipoprotein receptor)
- LST1 (leukocyte specific transcript 1)
- LYRM1 (LYR motif containing 1)
- MAMLD1 (mastermind like domain containing 1)
- MAPKAPK2 (MAPK activated protein kinase 2)
- MYL9 (myosin light chain 9)
- NRAS (NRAS proto-oncogene, GTPase)
- NUP133 (nucleoporin 133)
- NUS1P3 (NUS1 pseudogene 3)
- OXCT1 (3-oxoacid CoA-transferase 1)
- PDLIM1 (PDZ and LIM domain 1)
- PPP2R5B (protein phosphatase 2 regulatory subunit B'beta)
- PTK2 (protein tyrosine kinase 2)
- RECK (reversion inducing cysteine rich protein with kazal motifs)
- RXYLT1 (ribitol xylosyltransferase 1)
- SESN1 (sestrin 1)
- SLC2A6 (solute carrier family 2 member 6)
- SPAG7 (sperm associated antigen 7)
- STAT3 (signal transducer and activator of transcription 3)
- STAT5B (signal transducer and activator of transcription 5B)
- TMCO1 (transmembrane and coiled-coil domains 1)
- TRIM2 (tripartite motif containing 2)
- ZNF451 (zinc finger protein 451)
- ZNF79 (zinc finger protein 79)
- ZNF862 (zinc finger protein 862)
